# FLI1 KD HUMAN GSE27524 CREEDSID GENE 1594 UP

Organism: Homo sapiens
Source: ChEA3 benchmark signatures
Content: genes that go up after a single transcription factor is knocked out, knocked down or overexpressed (GEO study)

Genes (313):
NBL1, SPARCL1, MYL5, PPP1R3C, BEND5, C1R, QPRT, LMO2, PDZD2, FAM110B, COL6A3, ETHE1, VLDLR, MAP2, SPOCK1, MYLK, DNM1, ANKRD13C-DT, LPXN, AFDN-DT, SUPT3H, IRF9, LOX, GAA, SEMA6D,
LUM, MANBA, HPGD, AMBN, LYRM9, P4HA2, GDF15, GALT, RPS6KA2, PDLIM1, SNED1, MFAP4, BBOX1, GPNMB, SNAI2, POLD4, UNC5C, CRELD1, DAAM2, SERPING1, PTPRG, ARMCX1, NR3C1, KLF3-AS1, RGS16,
ZIC1, CARF, UBE2L6, CALCOCO1, KANSL1L, FOXO1, COL3A1, CTSO, SLC17A5, APH1B, CDH2, NUPR1, KDELR3, ING4, CCNG2, IFI44L, ALDH6A1, PTN, KIFAP3, SELENBP1, HHIPL2, ORAI3, NMRK1, H2AC11, PCTP,
VCAM1, PELI2, CHST15, DACH1, PRPH, ALDH1A3, TLE1, SIGLEC15, MSRB2, EDNRA, CRABP2, FKBP1B, KIF5C, PDZRN3, FBN1, ATP2B1, PLAU, TYRP1, SAT1, TM6SF1, TSPAN31, PBLD, FAR2, DCLK1, TP53I3,
MTUS1, FRMD4A, PDGFRL, MINDY1, RPS6KA5, OLFML2A, ALDH2, SPRY1, IL33, TRIB3, EGR3, BTN3A3, PINK1, GPC4, SOX9, TRIL, ABHD4, MXI1, GAS7, MMP2, MVP, HDAC5, MEF2C, KLHL24, CHST2,
BMP5, PTX3, TDO2, ARSJ, BTG1, BTBD8, INHBE, LRRC17, CREB3L1, MICAL1, TM7SF2, H2AC6, EEIG1, PHLDA1, KCTD12, BBOF1, CTSF, DPYD, LARP6, SPATA6, LRRC49, GRN, DDIT4, ASNS, ARHGAP44,
PDGFRB, COLEC12, SLAMF1, ABCA8, CXCL14, TRPS1, H2AC19, DNAJB2, WDR13, RFTN1, PLAC1, CALCRL, ADCY6, TSPAN5, PNRC1, KCNMB4, SEMA6A, KDM5B, LTBP1, SYT11, PTGS2, PDCD4, ITGA4, CRABP1, NID2,
ANOS1, ATP10D, ITPR1, DOK5, CUL7, DDX60, PDGFRA, FAM114A1, PLCB4, TRAPPC6A, MXD4, NYNRIN, RIN2, RNASE4, FLRT1, TPCN1, ENC1, CA11, MYLIP, PCK2, LGALS3, RBMS3, KIZ, ACSF2, FILIP1L,
FOXC1, IFI35, MGP, MATN2, OPTN, DCN, RTN1, ANXA4, TGFBR3, PPIC, MAGED2, SPATA7, GSTT1, DAB2, EHD3, TENM3, ARRB1, RTN2, ADGRL2, CYTL1, SERPINF1, FZD7, NBR1, PAMR1, CCPG1,
SPATA20, PBXIP1, SORL1, DDIT3, HS1BP3, SLC14A1, CALHM2, GAS2, TRIM62, VCAN, BACH2, TMEM45A, CXCL12, NPTX2, SIDT2, HEY1, IL11RA, DKK1, IGFBP5, NEFL, STON1, ZNF804A, SOBP, TLE2, IGSF3,
ANGPT1, SSBP2, COL1A2, SYNE3, LMCD1, STC1, NDRG1, IGFBP2, CHAC1, TGFB1I1, PLK2, HEBP2, TLR3, TFAP2B, FAP, CYP1B1, ATP6V1G2, THSD7A, ARHGAP29, ATP7A, WIPI1, TRO, CPE, LIMCH1, REEP2,
KDR, CDC42EP3, UNC5B, ADRB2, NLRP1, FMO1, JAM2, NBEA, ZCCHC24, SPRY2, LRP1, SELENOP, IFT20, HMGCL, IGFBP7, H1-0, CLIP3, LRP10, SULF1, GSDME, SOSTDC1, PTGFR, EYA1, RGS20, SPECC1L,
ZFHX4, H2BC21, GEM, PSMB8, TGFBI, PHYH, ROR2, DACT1, CTH, TMEM100, NEFM, CA12, PTPRO
